Organism: Homo sapiens
Source: CM4AI KOLF21J CRISPRi Gene Perturbation Atlas, Harmonizome

Up-regulated genes (222):
ABCA4, ABCB11, ACKR5, ACOT7, ACTN4, ACTR1B, ADTRP, AKIRIN2, ALLC, ANXA8, APOC2, ARHGAP20, ART1, ASCL5, AWAT2, BDKRB1, C1orf54, C1QTNF12, C1QTNF9, C2orf66, C4orf17, C7, C9orf152, CAPN7, CBY2,
CCDC17, CCER2, CD1C, CDCP2, CEACAM16, CEACAM19, CEACAM6, CELA3B, CELF6, CHRFAM7A, CHRND, CIMIP6, CLDN14, CLDN9, CLK1, COA3, COG8, COQ2, COX8C, CPB1, CRIP2, CROCC2, CRYGA, CTNNA3, CYP26C1,
CYSLTR1, DES, DPH7, DRC5, DSCAML1, DUSP18, DUXB, E2F2, EDDM3B, EVI5, EXOC3L2, FABP12, FCER1A, FCHSD1, FGF21, FMR1NB, FRG2C, FST, FUS, FZD1, GABRA4, GALE, GCGR, GCM1, GCOM1,
GDF9, GFI1, GHRH, GJB5, GLRA3, GLUD2, GML, GNG8, GPR17, GPR82, GRP, GSTT2, H1-8, HBZ, HDAC9, HGD, HNF1A, HP, IGLL1, JAM3, KCNJ9, KCNN3, KCNN4, KCNQ4, KLHL22,
LEF1, LKAAEAR1, LOC107986837, LRRC10B, LTB4R2, MAGI1, MEOX1, MGP, MISP, MORC1, MPIG6B, MS4A14, MS4A3, MSX2, MTMR12, MUC17, MUS81, MYL4, MYO1A, MYOM2, NCF1, NEK2, NELFB, NEUROG3, NGB,
NHLRC4, NMUR1, NPAS4, NPBWR1, NPFFR1, NPIPA3, NPIPB8, OLAH, OLIG1, OOSP3, OR1B1, OR1L6, PASD1, PCDHGA2, PCDHGA3, PDCD1, PDZD9, PEAR1, PHF24, PHKA2, PIWIL1, PKP1, PMP2, PNRC1, POTEJ,
POU2AF2, PPP1R3C, PRPH, PSCA, PSMA6, PXDC1, RBP4, RHAG, RNASE3, RNF139, ROBO4, RORC, RTN4RL1, SEC14L3, SELL, SEPTIN12, SERTM2, SFMBT2, SH3TC1, SIDT1, SIX3, SLC22A9, SLC35G5, SLC39A12, SMLR1,
SNAI3, SPATA3, SPATA31F3, SPATA9, SPRTN, STC2, SULT2A1, SVOP, TAGAP, TAS2R5, TAT, TBX10, TBX20, TBXT, TCAF2, TCN1, TEKTL1, TFCP2L1, TGM5, TGM6, THBS1, THPO, TLR7, TMEM132E, TMEM269,
TMPRSS4, TNKS, TNNI1, TRIM45, TRIM7, TRPM5, TRPM8, TTC29, TTR, TUBA3E, UBA6, UBA7, VNN2, VRK1, VWA3A, WBP4, WHR1, ZFR, ZNF385B, ZNF585A, ZNF644, ZNF8

Silenced gene: ZNF551
